BA-85-ZA57_10uM
Homo sapiens, Harmonizome dataset NIBR DRUG-seq U2OS MoA Box Gene Expression Profiles

Dose=10uM, Pimecrolimus, Rotamase (FKBP12) Inhibitors;Calcineurin inhibitor targeting FKBP1A, PPP3CB, PPP3CC, PPP3R1, PPP3R2, PPP3CA (Novartis, 6509979)

Link: https://pubchem.ncbi.nlm.nih.gov/compound/6509979
Set type: drug perturbation
Association: gene-drug perturbation associations by differential expression of gene following drug perturbation
Measurement: gene expression by RNA-seq

Increased expression (10):
- TMSB10 (thymosin beta 10)
- MT2A (metallothionein 2A)
- TIMM8B (translocase of inner mitochondrial membrane 8 homolog B)
- ID1 (inhibitor of DNA binding 1)
- ID3 (inhibitor of DNA binding 3)
- MT1E (metallothionein 1E)
- NME1-NME2 (NME1-NME2 readthrough)
- RPL31 (ribosomal protein L31)
- BEST1 (bestrophin 1)
- MT1X (metallothionein 1X)

Decreased expression (7):
PMEPA1, KRT17, KRT75, LAMC2, IL32, WNT11, SETMAR
